TAGLN2
Homo sapiens, CM4AI KOLF21J CRISPRi Gene Perturbation Atlas, Harmonizome

Up-regulated genes (219):
ABCA8, ABCB11, ACTR3, ADGRE3, AHCTF1, AKR1B15, AKR7L, ALOX15B, AMER3, AMH, AMN, AMPD2, ANAPC1, ANGPTL3, ANKRD23, ANO3, APOBEC1, APPL1, ARK2N, ASB11, C3AR1, CACNA1S, CBY2, CCDC197, CD53,
CDHR5, CEMP1, CERKL, CFAP141, CHRNA6, CIROP, CLDN2, CLEC12A, CLEC1A, COL19A1, COL6A2, COX7A1, COX7B2, COXFA4L2, CRYGB, CRYGN, CSF1R, CTXND1, CXCR4, DBX2, DDB2, DDR1, DNAAF1, DOCK7, EIF4G3,
ENOX1, EPHB3, ERVV-2, ETV2, FABP1, FAM90A11, FGD2, FNDC1, FOSB, FSCN2, GABRR1, GC, GCSAM, GIPC3, GLRA3, GNPAT, GOLGA6L1, GOLGA8R, GOLGA8T, GP1BB, GP5, GPR22, GPRASP3, GPX5, GRB14,
GSTA3, H3-5, HAMP, HAPLN2, HAVCR1, HBD, HLA-DQA1, HPD, HPS4, HRCT1, HRNR, IDO2, IFIT2, IGIP, IL12B, IL19, IL1RAP, IL32, IL33, ISL1, ISLR2, ISM2, JAML, KALRN, KCND1,
KLF1, LAMP5, LANCL1, LCNL1, LHX9, LOC107986837, LRRC24, LRRC8A, LRRD1, LY6S, MAPK10, MB, MEP1A, METAP1D, MIOX, MISP, MLC1, MME, MMRN1, MPP4, MRGPRE, MSANTD5, MUC17, MYH6, MYL9,
NCF1, NDP, NOG, NOMO2, NPPA, NRROS, NUBPL, NUDT11, OC90, OR10G4, OR2AJ1, OR2J2, OR51B2, OR56B1, OR6B3, OR8D4, OTUD6A, PANX2, PAPOLB, PBOV1, PCARE, PDE6A, PERM1, PFN4, PI16,
PITX2, POU4F3, PRKN, PRR15L, PSCA, PTH1R, PTH2, PTPN12, PTPRG, RAPSN, REXO4, RGPD4, RIIAD1, RNASE6, RNF17, ROPN1B, RSPH4A, RSPO1, RTL10, RXFP2, S100A7, SAG, SAMD9, SAXO1, SCLT1,
SH2D1A, SLC12A3, SLC25A52, SLC37A2, SLC6A15, SLX1A, SLX4IP, SP7, SPINK6, SPINT4, SPRR2F, ST18, ST6GALNAC1, ST6GALNAC2, TACR2, TAS2R46, TBC1D4, TBX1, TCHH, TEX101, TEX53, TFEC, TFPI, TGM4, TIGIT,
TMEM132D, TMEM139, TMEM154, TNIP1, TPTE, TRIM63, TSLP, UCN3, UGT3A1, WASL, WFDC6, WNT16, WNT7B, XCL1, ZDHHC14, ZMYND15, ZNF16, ZNF184, ZNF275
